# H2AC17

Organism: Homo sapiens
Source: CM4AI KOLF21J CRISPRi Gene Perturbation Atlas, Harmonizome

Up-regulated genes (217):
ABCG5, ACBD5, ACE2, ACTR3C, ADCY4, AIFM3, AKAIN1, AMIGO1, ANGPTL1, ARHGAP20, ARSF, ASB12, BOLA2, BPIFC, BRDT, BTBD18, C14orf39, C19orf67, C1QL2, C3orf22, C5AR2, CA1, CALHM1, CARD9, CCDC190,
CCDC28B, CCNI, CD300A, CD38, CDH26, CEMIP2, CEP295NL, CFAP299, CFHR5, CHAD, CHCHD5, CHCHD7, CIROZ, CLDN2, CLEC14A, CLEC20A, CORO6, COX8C, CPA2, CSDC2, CTNNA3, CTSS, DEFB106B, DGAT1, DIPK2B,
DNMT3L, DSP, DSPP, EEF1D, EMX2, EPB41L4A, EPO, ERICH6B, FABP12, FAM135B, FAM151A, FAM177B, FAT3, FBH1, FCER1A, FCGR3B, FOXC2, FOXE3, FRK, GAB4, GABRD, GADD45GIP1, GDF6, GOLGA6A, GOLGA8K,
GOLGA8T, GP1BB, GPR50, GPR6, GRIA2, GZMM, H3C13, H3C3, HAO2, HERC1, HIGD1C, HUS1B, IFT43, IGFBP7, IL1A, IL22RA1, IL31RA, IL40, INSL6, IRX4, ISM2, ITGB3, ITIH6, ITK, IZUMO3,
KASH5, KCNA6, KCNE4, KLK5, KLK6, KMT2B, KRABD1, KRT78, KY, LACC1, LANCL3, LARGE1, LCN12, LGALS9, LHX2, LHX6, LKAAEAR1, LRRC31, LRRC55, LTB4R2, MAGEB2, MAMDC4, MDFIC2, MEP1B, METTL14,
MOGAT3, MORC1, MOS, MPO, MPP4, MR1, MSANTD5, MTBP, MYH15, MYO16, MYO7B, MYOT, MYOZ2, MZB1, NDP, NDUFA9, NIM1K, NOTCH2NLB, NPIPA7, NR0B1, NR1D1, NR4A3, NSD1, NTRK1, OR52A5,
OR56A3, OR7A17, OR8D4, OR9Q1, OTOP2, PATL2, PDE6G, PKDREJ, PLA1A, PLAAT4, PLGLB2, PNPLA7, PRAM1, PRDM13, PSMA8, PTGS1, PTH2, RAB40AL, RGPD3, RGS3, RGS4, RGS8, RORC, RRP1B, S100B,
SAXO6, SCGB1A1, SCGB3A1, SERPINA10, SFRP4, SH3BP2, SH3D19, SIGLEC5, SLC28A2, SLC30A2, SLITRK1, SMIM31, SND1, SOWAHB, SPATA25, SPATA4, SRSF1, SSX3, ST6GALNAC2, ST8SIA4, STAT3, STKLD1, TCF21, TCN1, TDO2,
THPO, TKTL1, TMEM217, TMEM275, TMEM276-ZFTRAF1, TMEM52B, TP53INP1, TSPAN1, TUBA3D, WDR87, ZAP70, ZAR1, ZBED6, ZBTB32, ZNF439, ZNF652, ZNF76
